Organism: Homo sapiens
Source: Harmonizome dataset LINCS L1000 CMAP Chemical Perturbation Consensus Signatures
Set type: small molecule perturbation
Association: gene-small molecule associations by differential expression of gene following small molecule perturbation
Measurement: gene expression by L1000 assay

Increased expression (3):
TRAPPC6A, NFKBIB, TTC1

Decreased expression (6):
- SLC5A6 (solute carrier family 5 member 6)
- CASK (calcium/calmodulin dependent serine protein kinase)
- DLD (dihydrolipoamide dehydrogenase)
- SNX7 (sorting nexin 7)
- METTL17 (methyltransferase like 17)
- PARP2 (poly(ADP-ribose) polymerase 2)

Gene list: tylosin
